Organism: Rattus norvegicus
Source: Enrichr library DrugMatrix
Set type: genes differentially expressed in rat or human cells and tissues after a compound
Resource: https://ntp.niehs.nih.gov/drugmatrix/

Up-regulated or higher (314):
Tmem147 Uqcc2 Skic8 Cox7b Ndufb5 Lage3 Rpl10a Hao2 Clk4 Ipo7 Nat8f3 Urod Ndufb11 Cdk1 Myh9 Xpo1 Park7 Tmem223 Cpa3 Txn1 Brox S100a16 Adora3 Ccng1 Ubl3
Popdc2 Tnfrsf12a Coq3 Gclc Sephs2 Calml4 Clu Gdi2 Grpel1 Timm13 Slc34a2 Tceal9 Cops4 Actl6a Fgf9 Taf11 Slc22a18 Cggbp1 Ltap1 Zfand6 Emc10 RGD1561181 Pex39 Decr1 Psme1
LOC302085 Alad Rbpms Tsen34 Cbfb Rps10 Rho Bri3 Rab11a Mtmr6 Ephx2 Tyrobp Mgp Dnpep Ssr2 Bola1 Gstt3 Cdc50a Minpp1 G3bp2 Kdelr2 Itm2c Cstb Sec23b Mat2b
Pbld1 Nme1 Sorbs1 Atp5po Nedd4 Tmlhe Gstp1 Snx5 Mmp9 Bzw2 Dusp11 Vps25 Atp5mc2 Tm9sf2 Flna Ndufa5 Rbbp7 Timm23 Vmp1 Hadhb Tarbp2 Prdx2 Mrpl15 LOC103690178 Uba2
Gpx2 Atp1b1 Polr2g Rpp14 Fmc1 Ldhal1 Ptcd3 Ythdf3 Eif3h Rps6 Ywhah Rps17 Cfl1 Gsta2 Anpep Inmt Dlg1 Tmem252 Rbp1 Nlgn2 Tubb5 St3gal6 Enpep Ivns1abp Cxcl11
Btf3 Ankrd13c Tacr1 Dab2ip Tmem134 Pnrc2 Rhoc Ppp2ca Hnrnpm UGT1A6 Ctsh Dus1l Psmb7 Sod2 Mrps7 Dnajc15 Rpl12 Dram2 Tmem256 Psma6 Fbxw5 Use1 Hrg Ctsl Tmed10
Sae1 Cnn3 HIST1H4B Plpp2 RGD1564906 Tagln2 Papss1 Acsl4 Bzw1 Nae1 Tbca Kgd4 Mmp2 Eif5 Phb2 Acaa2 Tgm2 Rps20 Rpl10 Prps1 Pop5 Adamts1 Plpbp Rps11 Rsl1d1
Rpl23 Rps15 Zfp36l2 Wdr12 Ldha Glyatl2 Swi5 Hmgn3 C5h1orf210 Ugdh Jade1 Adnp Klc4 Rpl32 Mrps23 Ctsd Vps29 Atraid Ppp1cb Sctr Hspa8 RT1-DMb Prdx1 Tubb4b Cmbl
Col4a5 Tns1 Calm2 Timm10 Hypk Chmp5 Atp5mc1 Tgoln2 Sar1b Washc3 Nfe2l2 Gars1 Pef1 Tmed7 Cnih4 Clns1a Npm1 Rps8 C1qa Cltc Anxa1 Gstm1 Eif4a1 Cox14 Inhbe
Selenow Pcolce Col6a3 Tfam Rps19 Abcb6 Sod1 Dnajc24 Havcr1 Gnpnat1 Psmb10 Diaph1 Rbis Pfdn1 Gpx8 Egln1 Txnip Fahd2a Pgcka1 Cyb5b Pecr Uqcrc2 Mrpl28 Sec11a Yrdc
Psma5 Cfap20 Ppa1 Rnls Spp1 Rab5if Pdcd6ip Tcp1 Atp5mc3 Cryz Arl6ip5 Lsm5 Tagln Tmed9 Itpa Nedd8 Rack1 Dlat Nme2 Sec22b Glod5 Erlin1 Vim Nubp1 Trappc13
Ciao2b Kcna2 B3galnt1 Babam2 Atp6v0b C1h11orf58 Rfk Ccdc126 C1qc Sdcbp Cdhr5 Pfdn5 Cdkn2c Snrpel1 Smim7 Ankrd10 Selenoh Dnajc9 Manba Arl6 Psme2 Hikeshi Tmpo Rpl39 C18h18orf32
Trappc2l Dctpp1 Ndufb8 Tbce Bud31 Lig1 Pacsin2 Esd Hspe1 Hadh C1galt1c1 Selenof Tmem50a Cul3

Down-regulated or lower (286):
Pck1, Xylb, Akr1a1, Adhfe1, Ddit4l, Msmo1, Hspa5, Pgam1, Galnt11, Egf, Nrep, Mrfap1, Acadm, Cuta, Galnt2, Ndufa3, H1f0, Bsg, Rpl6, Rab11fip3, Fbp1, Serping1, Ak3, Acta2, Lrp2,
Cycs, Acy1, Ppp2cb, Cndp1, Ube2g1, Sult1c2a, Tff3, Fahd1, Tsc22d1, Cisd1, Upb1, Ces1c, Trak1, Wbp1l, Ndufs6, Bach1, Proc, Psph, Fmo1, Hddc3, Mpp1, Rraga, Mag, Lactb2, Nit1,
Cpd, Plcg1, Nlrp6, Irf2bpl, Gnb1, Rab29, Akt2, Gclm, Cdk19, Odc1, Hnmt, Erp29, Micos10, Zfp354a, Pyroxd2, Ldhd, Cxcl12, Ahcy, Mrps16, Cxxc5, Snw1, Suclg1, Ptgds, Ccni, Ibsp,
Rab11b, Aadat, Rmnd5a, Bckdk, Pgrmc1, G0s2, Slc6a8, Lamtor2, Stmn1, Tomm20, Hcfc1r1, Cideb, Comt, Ndufb10, Cryab, C13h1orf115, Tst, S100a1, Sert1, Cltrn, Prph, Bkgd, S100a4, Dusp7, Fh,
Nfib, Slc27a2, Copb2, Degs1, Laptm4b, Kmt2b, Rin2, Ndrg1, Ndufv2, Ak2, Col4a1, Gatm, Coa5, Atp5f1c, Rida, Rpl29, Taldo1, Zfp277, Camk2n1, PTHR1, Ifrd1, Ehhadh, Sptbn1, Crym, Pgk1,
Vdac2, Tpcn1, Thnsl2, Pah, Plau, Septin4, Unc50, Umod, Akr1b1, Khk, Adi1, Cdc42, Kank1, Slc19a1, Iah1, Lypla1, Nop10, Dgkg, Ndufs7, Pnrc1, Cyp2e1, Ciapin1, Idh3g, Ccn2, Atp5f1d,
Cox5a, Atp6v1a, G6pc1, Zfp36l1, Dio1, Depp1, Pklr, Slc4a4, Nudt4, Pts, Slc29a3, Psmb4, Hsd11b2, Aldh6a1, Lrpap1, Cnpy3, Pth2r, Calb1, Slc25a3, Abhd14b, Cox19, Cd74, Amfr, Cotl1, Gsta3,
Msrb1, Echs1, Rarres2, Grn, Samm50, Sparc, Ybx1, Igfbp5, Aspg, Ak4, Clta, Grhpr, Rpl35a, Slc25a30, Wbp2, Pxmp2, Pgap6, Ndufaf8, Mgst1, Id2, Araf, Etfb, Tmbim6, Slc22a12, Sdhb,
Aspa, Ldhb, RT1-Da, Fam120a, Cdkn1c, Mgat3, Gk, Immt, Slc22a2, Pllp, Klf9, Wsb2, Agpat1, Abhd17c, Tmem205, Apoo, Chpt1, Gabarap, Osgin1, Dpp4, Ddx6, Espn, Defb1, Sdhd, Pkig,
Etnk1, HIAT1, Rab3ip, Smpd1, Crtap, Stmp1, Acss2, Ccdc47, Fmo3, Ddc, Fth1, Dmgdh, Glb1, Atp6v1c1, Cyb5a, Isyna1, Ppp1cc, Hmgn1, Smad5, Ndufb7, Slc37a4, Copz1, Aifm1, Sumo3, Gpx3,
Ggh, Pdgfa, Hoga1, Dusp3, Eef1g, Hibadh, Tmem14c, Wdfy1, Tpm4, Lamp1, Kdelr1, Lyz2, Slc25a10, Trappc6a, Sostdc1, Hand1, Fxyd2, Mbd3, Ip6k1, Kiaa1191, Cd63, Acat1, Atp5f1a, Slc38a2, Cox17,
Akr7a3, Igfbp3, Edf1, Gamt, Pttg1ip, Acox1, Selenop, Haao, Crat, Uqcrh, Hbs1l

Set: Valacyclovir-2000 mg/kg in CMC-Rat-Kidney-1d
